# Sulindac-23 mg/kg in Corn Oil-Rat-Liver-1d

Organism: Rattus norvegicus
Source: Enrichr library DrugMatrix
Set type: genes differentially expressed in rat or human cells and tissues after a compound
Resource: https://ntp.niehs.nih.gov/drugmatrix/

Up-regulated or higher (250):
Abcb11, Abcc6, Abi1, Abtb2, Acaa1b, Acadl, Acads, Acadvl, Acsl4, Adh1c, Adora1, Adra1b, Agxt2, Alb, Alpk3, Anapc2, Apoa1, Apoe, ARD1, Arf5, Arhgap8, Asgr2, Asic3, Asxl1, Tat,
B3gnt7, Baat, Banf1, Bcar3, Bri3, Bsg, C8b, C9, C9h2orf69, Ca3, Capn9, Ccng1, Ccr5, Cdc45, Ceacam3, Ceacam9, Cela1, CES5, Chrna1, Cnnm3, Coa5, Col18a1, Copb2, Cpn1, Cpt1a,
Creb1, Cuta, Cxcl16, Cyb5a, Cyp17a1, Cyp1a1, Cyp1a2, Cyp2a2, Cyp2c11, Cyp2c6, Ddx25, Dhrs1, Uox, Dpys, Eif4e2, Emc3, Emc6, Ephx2, Ercc3, Erp29, Exosc2, F10, Fabp1, Fabp7, Fads2,
Fam107a, Fasn, Fbxw5, Fetub, Flna, Fmo1, Folr1, Ftcd, Furin, Fzd5, G0s2, Gatad2b, Gc, Ghdc, Glyatl2, Gna15, Gnmt, Gorasp1, Gpha2, Grm7, Gsta2, Haao, Hacl1, Hand1, Herpud1,
Hmg20b, Hpn, Hrg, HSD3B, Hspa8, Ibsp, Icam1, Inpp5b, Isg20l1, Katnbl1, Kcna2, Khk, Kmt2b, Lage3, Larp1, Leng9, LOC690257, Lrp1, Lsr, Macrod1, Marchf9, Mat1a, Mbd3, Mgat1, Mpst,
Mrps5, Mtarc1, Mtarc2, Muc17, Myd88, Naxe, Ncl-ps1, Ncln, Ndufa3, Ndufb8, Ndufs7, Nedd4, Nedd8, Nipsnap1, Nme3, Nptxr, Npy1r, Nr0b2, Nradd, Numb, Nup188, Nupr1, Odc1, Osbpl9, Osgin1,
P2rx2, Pabir1, Pah, Pck1, Pemt, Pfkfb1, Pgap6, Pgs1, Pigr, Pilrb2l2, Pip5k1c, Pkd2, Pklr, Plat, Plau, Polr2i, Pon1, Ppm1f, Ppp1r15a, Ppp4r3a, Prap1, Prickle3, Prkd3, Proc, Prodh2,
Prph, Psmb3, Ptpa, Ptpn7, Rai14, Rarres2, Rbm25l1, Rpl18, Rpl39, Rpl6, Rps10, Rps20, Rrp7a, S100b, Sars1, Scn4a, Sdc2, Serpina3c, Serpina3m, Serpina3n, Serping1, Serpini2, Setd1a, Sh2b1, Shmt2,
Slc10a1, Slc14a2, Slc22a18, Slc27a2, Slc28a1, Slc2a2, Slc37a4, Slc38a3, Slc39a4, Slc7a12, Slc7a9, Slurp1, Smad5, Sod1, Sparc, Spon2, Sptbn2, Src, Srrm2, Sstr2, Stard10, Tbc1d9b, Tln2, Tmem176a, Tmem205,
Tnfrsf11b, Tnfsf12, Trap1, Trnt1, Tsku, Tst, Tuba1b, Ubald1, Ube2b, Ubr4, Upb1, Usf2, Usp2, Vamp1, Vamp4, Vkorc1, Vps33b, Vps51, Wsb2, Xylb, Ypel3, Ywhag, Zfp536, Zfp787, Zranb3

Down-regulated or lower (350):
Yipf1, Ece1, Pdia3, Polg2, Atp6ap2, C4bpa, Serpind1, Selenow, Canx, Cxcl12, Apcs, Mrpl27, Vegfa, Gstm1, Cxxc5, LOC120102456, Grhpr, Rab11a, Dpyd, Cycs, Spp2, Tyrobp, Gclc, Hmga2, Skic8,
Mrpl15, Atp5mc3, Creg1, Cd74, Ugdh, RT1-Da, Serf2, Gsr, Cdo1, Cyp7a1, Lypla2, Hp, Rpl32, Gamt, Mrpl41, Mal2, Ahcy, Cfi, Mgst1, Psmc2, Selenbp1, Vdac2, Hspe1, Eif5, LOC100910973,
Tprg1l, Ccl6, Tsc22d1, Ran, Cyp3a23-3a1, Aldh3a2, Macroh2a1, Bcap31, Nsun2, Rpsa, Rcbtb2, Srd5a1, Sult2a1, Tcp1, Ctsc, Uso1, Serpina10, Nt5e, Cdc42, Hnrnpm, Ppa1, Secisbp2l, Dynlt3, Nrep, Nae1,
Fah, Tacr1, Hmgn1, Rab5if, Slco1a1, Cth, Lactb2, Rnaset2, Apoa2, Ppif, Cltc, RGD1565157, Uqcrc2, Tmem97, Rhog, Psmc5, Hibadh, Rps17, Mvd, Csde1, Kmo, Psme2, Ang, Cpeb4, Zfp36l1,
Cox7b, Id2, Ubl3, Ces1c, Idi1, Inhbe, Eci3, C18h18orf32, Tmbim6, Nsdhl, Cyp2e1, Tspan12, Mrpl16, Sccpdh, Ldhal1, Fgb, Pdia5, Trir, Ssr2, Txn1, Acaa2, Adi1, Cdc50a, Gjd2, Mag,
Ctsf, Prdx2, Tmed9, Hprt1, Rack1, Tbce, Selenop, Pitpnb, Tmed2, Rps3a, Psmc1, Pecr, Cmbl, Asgr1, Csrp1, Fkbp11, Gnpnat1, Ak3, Hnrnpk, Sert1, Nit2, Cd63, Nipsnap3a, Pmpca, UGT1A6,
Npm1, Sec11c, Apoa5, Adora3, Sypl1, Tmem256, Akr7a3, Cox5a, Acy1, Rida, Babam2, Ei24, Ssr3, Apoc1, Mmp2, Rpl12, Chpt1, Otc, Naxd, Ppp1cb, Psmb7, Pon2, Cul3, Gjb1, Sc5d,
Hacd2, Zfand6, Phb2, Atp5mc2, Ankrd13c, Hmgcr, Sub1, Lamp1, Pgk1, Papss2, C2, Pts, Adipor2, Comt, Gclm, Insig2, Tmem50a, Pacc1, Cept1, Dhtkd1, LOC120101643, Tars1, Depp1, Ebpl, Cavin3,
Glul, Ctss, Ndfip1, Hspb8, Sod2, Uqcrh, Abcc2, Cbs, Chmp5, Mrps7, Atp5pb, Rbis, Psmb4, Clec4f, Psma6, Snw1, Ppp1r3c, Carhsp1, Rhoa, Eef2, Nlgn2, Cyp2c22, Chchd3, Lcat, P4hb,
Hsbp1, Acsl1, Clta, Cyp3a18, Ybx1, Tmem183a, Insyn1, Acadm, Pgrmc1, Ndufaf8, Son, Ssx2ip, Calm2, Atp5po, Rpl10a, Erlin1, Acox1, Snx3, Map2k5, Rbp1, Slc25a3, Psma4, Psmd2, Gckr, Fth1,
Atp5f1a, Creld2, Isca2, Stac3, Hspa5, Ugt2b15, Gck, Psma1, Pdcd2, Rcl1, Snrnp25, Tmed7, Cmpk1, Lgals8, Tm4sf4, Dnase1l3, Sdhd, Akr1d1, Tfrc, Ephx1, Ugp2, Tfg, Msrb1, Ltap1, Itpa,
Azgp1, Slc25a30, Itih4, Serp1, Vmp1, Prdx1, Dnaja2, Rps8, Hsd17b6, Rheb, Pcbp1, Fam162a, Plpbp, Zc3h15-ps3, Timm23, Pdia4, Tmem150a, Gbe1, Popdc2, Nfe2l2, Akr1c14, Psma5, C4bpb, Pgam1, C10h5orf15,
Rnase4, Maob, Pmvk, Dstn, Cd302, Glod5, Fmo5, Tsen34, Mrps23, Tubb4b, Hao2, Selenof, Bzw1, Msmo1, Cyp51, Vdac3, Atp5mc1, Ctla2a, Acss2, RGD1564906, Pccb, Atp5f1c, Mrps33, Trappc13, Sec22b,
Napa, Retsat, Hmgcs1, Timm10, Kynu, Lamp2, Gstt3, Use1, Mdh2, Nqo1, Vtn, Ebp, Sult1e1, Stt3b, Aadac, Fmo3, Cops9, Nudt4, Kdelr2, Gdi2, Tomm22, Ammecr1l, Tram1, Ldha, Actr10
